Gene set: LJP009 A375 24H-SB-203580-10
Species: Homo sapiens
Database: Enrichr library LINCS L1000 Chem Pert
Set type: genes differentially expressed after treatment with a drug or compound
Resource: https://clue.io/

Up-regulated or higher (67):
- CXADR (CXADR cell adhesion molecule)
- PER3 (period circadian regulator 3)
- FOLR1 (folate receptor alpha)
- PAMR1 (peptidase domain containing associated with muscle regeneration 1)
- PNMA8A (PNMA family member 8A)
- GSTT1 (glutathione S-transferase theta 1)
- CFI (complement factor I)
- TMT1A (thiol methyltransferase 1A)
- MXRA5 (matrix remodeling associated 5)
- ATF3 (activating transcription factor 3)
- TRIP6 (thyroid hormone receptor interactor 6)
- PEG10 (paternally expressed 10)
- TUBB2B (tubulin beta 2B class IIb)
- IL6ST (interleukin 6 cytokine family signal transducer)
- PTN (pleiotrophin)
- CCNG2 (cyclin G2)
- TM7SF2 (transmembrane 7 superfamily member 2)
- SDC2 (syndecan 2)
- UST (uronyl 2-sulfotransferase)
- NUPR1 (nuclear protein 1, transcriptional regulator)
- XIST (X inactive specific transcript)
- ARMCX2 (armadillo repeat containing X-linked 2)
- SSBP2 (single stranded DNA binding protein 2)
- SPON2 (spondin 2)
- HTATIP2 (HIV-1 Tat interactive protein 2)
- ACBD3 (acyl-CoA binding domain containing 3)
- RAB9A (RAB9A, member RAS oncogene family)
- GAS1 (growth arrest specific 1)
- BST2 (bone marrow stromal cell antigen 2)
- CDH11 (cadherin 11)
- YME1L1 (YME1 like 1 ATPase)
- SELENOP (selenoprotein P)
- SNN (stannin)
- EFEMP1 (EGF-like fibulin extracellular matrix protein 1)
- MMP11 (matrix metallopeptidase 11)
- DBI (diazepam binding inhibitor, acyl-CoA binding protein)
- SPINK2 (serine peptidase inhibitor Kazal type 2)
- IMPDH2 (inosine monophosphate dehydrogenase 2)
- BBOX1 (gamma-butyrobetaine hydroxylase 1)
- SMARCA1 (SNF2 related chromatin remodeling ATPase 1)
- IFIT1 (interferon induced protein with tetratricopeptide repeats 1)
- CDC42 (cell division cycle 42)
- SNHG32 (small nucleolar RNA host gene 32)
- PDGFRA (platelet derived growth factor receptor alpha)
- FAM107A (family with sequence similarity 107 member A)
- MXRA8 (matrix remodeling associated 8)
- F2R (coagulation factor II thrombin receptor)
- RRAGD (Ras related GTP binding D)
- PLAC8 (placenta associated 8)
- KCNJ16 (potassium inwardly rectifying channel subfamily J member 16)
- SESN1 (sestrin 1)
- MT1E (metallothionein 1E)
- UFM1 (ubiquitin fold modifier 1)
- CCDC85B (coiled-coil domain containing 85B)
- NEBL (nebulette)
- OXA1L (OXA1L mitochondrial inner membrane insertase)
- COBL (cordon-bleu WH2 repeat protein)
- CLEC2B (C-type lectin domain family 2 member B)
- FHL1 (four and a half LIM domains 1)
- PHYH (phytanoyl-CoA 2-hydroxylase)
- COLEC12 (collectin subfamily member 12)
- MX1 (MX dynamin like GTPase 1)
- NAV2 (neuron navigator 2)
- CHN1 (chimerin 1)
- LY96 (lymphocyte antigen 96)
- PALLD (palladin, cytoskeletal associated protein)
- HOPX (HOP homeobox)

Down-regulated or lower (50):
AQP3, SHB, TPSAB1, KRT14, TPM1, FCER1A, TRIB1, S100A7, TGFA, TLR4, AMIGO2, PTGER3, DSP, PYGB, AKR1B10, KRT6B, COL4A2, MICAL2, WDR7, KRT18, ACTN1, GALNT14, GPX2, HMGCS2, CD8A,
EPHA2, DNAJB6, CTPS1, EPHA3, CTSH, CEMIP2, TSC22D1, KLK11, PCNA, JAG1, GRWD1, SLC12A2, KLK10, COL4A1, NKX3-1, REEP5, DNM1L, SINHCAF, TNFRSF11B, KLK6, BIK, CCND1, IER3, S100A9, SERPINA1
